Gene list: LJP006 MCF10A 24H-CGP-60474-0.37
Species: Homo sapiens
Database: Enrichr library LINCS L1000 Chem Pert
Set type: genes differentially expressed after treatment with a drug or compound
Resource: https://clue.io/

Up-regulated or higher (167):
MXI1, IL7R, GPNMB, STC1, ADIPOQ, FHL1, FCGR2B, EIF5A, PLD3, SPON1, GPM6A, EPHX1, IL1R1, HHEX, F13A1, MMP9, ZNF91, ECM1, GUCY1B1, QPRT, SERPINF1, DKK3, CFI, ITGB5, ALDH6A1,
RBP1, LOC100272216, CP, BSG, IGFBP3, VNN1, XIST, ITFG1, ME1, GSN, APOE, RGS5, SCD, VTCN1, TYROBP, ADH1B, MFAP2, SST, CCL8, P4HA1, MEIS2, HBE1, SCD5, TFPI, TIMP3,
FCGR2C, MXRA5, ATP2B1, PDGFRA, BLNK, CKB, H1-2, ISG15, IGFBP5, CYBA, LGMN, SSR4, IGFBP7, CAPG, PLVAP, AP3S1, RBP4, MFAP5, RGCC, CPB1, G0S2, PROS1, CCL20, MXRA7, CD84,
CADM1, PTGS1, CD9, TSPAN7, CCL5, HBB, GPX3, AQP1, IDS, PCK1, ADD3, PRKCI, RASGRP1, PLPPR4, ESR1, FPR3, CFD, ATP6AP1, COL11A1, PLPP3, ATG12, AGL, ID4, TTC3, ATXN1,
CHI3L1, EPAS1, ANGPTL2, ERBB4, ALDH5A1, TMEM45A, SH3BP5, RHOBTB3, ITM2A, PLIN1, OPTN, CD209, LRRC17, IGFBP2, IFITM1, BACE2, COLEC12, ASPN, COL6A1, LGALS3, GPRC5B, ZC2HC1A, PRKAR2B, CEP70, HLA-DQA1,
ALDOC, TWIST1, ACKR3, CPE, CTTN, PTPRC, TBC1D9, ENPP2, BNIP3L, SDC2, NQO1, DNAJC6, ITM2C, EGR1, SULF1, HLTF, EXPH5, GSTM3, MAGEA3, REEP5, CETN2, CILP, SPARCL1, S100A4, OLR1,
MAN1A1, FABP4, SELENOP, LTBP1, PDZD2, SFRP4, MMP1, ABCA1, RNASET2, TCF4, BBX, A2M, PTN, DSP, DAB2, COL5A2, ITGAV

Down-regulated or lower (95):
CDC25A, MKNK2, SLIRP, CALML5, DNAJB1, USP22, NUP62, NOP56, PSMG1, PLK1, KLF4, HMGB2, DDIT4, GCH1, SERPINB5, MELK, TIMM9, KRT7, RPS4Y1, BCL6, TIPARP, VCP, CDC42EP3, NPY1R, KRT15,
ADGRG2, RGS2, CDC25B, CLTC, TXLNA, EIF5A, SCAND1, RAE1, HSPA8, ATP1A1, CACYBP, DNAJA1, AKR1B10, TBL1X, HSP90AA1, HSPH1, HEATR1, MKI67, POLE2, ALDH3A2, UBE2S, NET1, BLMH, TRAPPC3, FABP5,
MCL1, UBE2C, CLTA, CDC20, S100A2, ANP32B, PCNA, SRSF3, HNRNPA1, FBL, TNFRSF10B, CSE1L, KIF14, CKS2, PKP1, FOSL1, CCT3, UBAP2, CCNA2, MYC, SFN, WEE1, JADE2, AURKA, U2AF1,
SUV39H1, KRT23, TYMS, SUPT16H, RNPS1, HOXA5, PSMB8, SRSF5, ERH, H2AZ1, CARD10, ISG20L2, CALM1, UBE2I, PPP2R2A, RPS11, AKAP1, LBR, IFI16, TUBA4A
